# Bi-3406 Sos1 Effective Kras-Driven GSE128385 2

Organism: Homo sapiens
Source: Enrichr library RNAseq Automatic GEO Signatures Human
Set type: genes differentially expressed between conditions of a GEO RNA-seq study

Up-regulated or higher (250):
ABCA10 ABRACL ABTB2 ACP1 AGER AIFM2 AIMP1 AK5 AKT2 ALG3 ANAPC11 APRT ARF3 ARHGAP33 ARHGEF40 ARID5A ARMH3 ARPC5L ARVCF ATP5MF ATP5PF ATXN10 B3GALT6 B3GNT9 BAIAP2L1
BCS1L BSG C6orf120 C6orf47 C8orf82 CABP7 CALM3 CCDC102A CCDC183 CCDC33 CCDC74B CCDC92 CCDC97 CCNQ CD2BP2 CDC25C CDK4 CENPH CENPW CHCHD1 CHMP1A CHMP6 CHRD CIAPIN1 COPS6
COPZ1 CORO1B CORO1C COX5B COX6B1 COXFA4L3 CRYGS CTPS1 CYTH2 DBIL5P DEXI DHRS7B DLEC1 DMAC1 DRG2 ECI1 ECI2 EFTUD2 ELMO2 EOLA1 EWSR1 EXOSC1 EXOSC5 FAM222A FANCA
FDPS FKBP1B FLOT1 FTH1 FTSJ1 G6PD GASK1B GBA2 GEMIN4 GFER GLUD1 GPD1 GTPBP1 HADH HCCS HDLBP HELZ2 HYPK ICMT IFIT1 IL27RA IMPDH1 INTS12 ISCA2 JPT2
KCTD10 KIF3C KRT86 LAMTOR2 LANCL2 LGALS1 LIMD2 LRRC59 MAP4 MDH2 MED22 MFF MICAL1 MIOS MRFAP1 MRPL20 MRPL35 MRPL47 MRPL52 MRPL55 MRPS21 MRPS26 MT2A MTHFS MTMR6
MYEOV MYH9 NASP NAT9 NAXE NBPF20 NDUFA12 NDUFA6 NDUFAF3 NOL7 NOTCH2 NPEPL1 NR2C2AP NSDHL NUDC NUDT16 NUDT5 OAS3 OSGIN2 OTUD5 PARK7 PDAP1 PHB1 PHETA1 PHF19
PHLDA2 PI4K2A PI4KB POLDIP2 POLR2C POLR2F POLR2G POLR2J POLR2L POLR3H POMP POMT2 PPIC PRKAR1B PSMB2 PXMP2 RAB13 RAB7B REC8 RELT RGS19 RHOBTB2 RITA1 RNASEH2A RP11-435I10.4
RP11-465B22.3 RP11-468E2.4 RPA2 RS1 S100A11 SART1 SEC11A SH3GLB1 SHISA4 SHMT1 SLC25A11 SLC25A18 SLC25A4 SLC46A3 SLC7A6 SMARCD3 SNAPC5 SNF8 SNRPD1 SNX17 SNX8 SQOR SSNA1 STEAP3 STK32C
STMN1 STRADB SUN2 SUPT4H1 SYNC SZRD1 TAP2 TBC1D1 TBC1D2 TCTN3 TEX261 TGM2 THAP3 THEM6 TK1 TMEM11 TOMM22 TOMM5 TPGS2 TRAK2 TRAPPC3 TRIM26 TUBB TZMP1 UBE2V1
UBE3C UCK1 UNC119B UNC13B UPF1 UQCC1 UQCR11 USB1 USP18 UVRAG VAMP3 VCP WDR1 WDR37 WDR5 XPO5 XRCC5 YDJC YKT6 YWHAE ZBTB46 ZDHHC3 ZMYND19 ZNF512B ZNF592

Down-regulated or lower (250):
A1BG, AACS, AC000095.12, AC005154.7, AC073065.3, AC110926.4, ACAD10, AGMO, AK9, AL354822.1, ANKRD29, APOE, ASPN, ATG14, ATP2B1, BORCS8, BTG1, CACNG8, CASP14, CASP9, CATSPERG, CBFA2T2, CBLB, CC2D2A, CCBE1,
CCDC62, CCDC88B, CCL16, CCL22, CD93, CDH13, CDON, CEACAM19, CEMIP2, CFAP44, CHFR, CHMP4C, CIMIP5, CLEC1A, CLEC3A, CLK1, CNKSR3, CSAD, CSPG4P12, CTC-543D15.1, CTD-2206N4.4, CTD-2245F17.3, CXorf38, DCLK1, DISP2,
DOCK8, EFNA5, FAM221B, FAXDC2, FBXO27, FBXW10, FCRL2, FKTN, FLACC1, FLCN, FOCAD, FOS, FOXO1, FOXO3, FSD1, FUT2, FUT4, GALM, GALNT9, GAREM2, GARRE1, GBGT1, GCNA, GCNT1, GGTLC2,
GLRX, GMFG, GNAL, GOLGA8A, GOLGA8B, GPR4, GRM6, GTF2I, GTF2IRD2B, GYG2P1, H2BC6, HELZ, HILPDA, HLA-F, HLA-V, HRG, HSP90AB7P, HTR1D, HUNK, ID2, IFT172, IL1RAP, INSYN1, IRF2BPL, ITGAL,
IZUMO2, KCNE3, KCNMB1, KCNN3, KIAA0040, KIAA1210, KLF9, KNG1, LAIR1, LCN12, LDLR, LETM2, LIMD1, LNPK, LPAR6, LRRC27, LY6G5C, MAF, MAK, MEFV, MEIS1, MLANA, MOCOS, MPZL3, MTND5P10,
MYO15A, NANOS1, NCAM1, NCCRP1, NEGR1, NEU3, NIM1K, NLGN4Y, NLRP8, NOTCH4, NUP42, NXPE3, ODF2L, OLA1P2, P4HA1, PAQR5, PARP11, PCDH11Y, PCDHA9, PCDHB1, PCDHGA5, PCDHGA8, PCDHGB6, PCYOX1, PECAM1,
PFN1P2, PIGA, PLD6, PMS1, PPARGC1B, PPIAL4G, PRELP, PREX2, PRR23C, PTPDC1, RABL2A, RAD9B, RAET1E, RAPGEF4, RBMS1, RBSN, RDH10, REEP2, RNF144B, RNPC3, RP11-346I3.2, RP11-390M11.1, RP11-632K20.7, RP11-814E24.1, RP11-820K3.3,
RP3-403A15.5, RP3-486I3.4, RPL23AP87, RSRP1, SAMD8, SBK1, SCART1, SCN1A, SCN2B, SCUBE2, SEPTIN14, SEPTIN7P2, SGF29, SGSM1, SIGLEC10, SLC26A4, SLC26A8, SLC36A2, SLC5A5, SLC9B1, SNX18P3, SOCS2, SPHK1, SSTR2, SYTL2,
TENM4, TES, TEX11, TIRAP, TMEM106A, TMEM119, TMEM176A, TMEM239, TMEM78, TNFSF15, TOP6BL, TPTEP1, TRIQK, TSEN54, TSNAX, TTC16, TTLL3, TVP23C, TYMP, UNC13A, UNKL, USP53, VEGFA, WBP2NL, WDR17,
WDR31, WDR73, XRN1, ZBTB39, ZFP64, ZNF114, ZNF157, ZNF182, ZNF19, ZNF250, ZNF257, ZNF329, ZNF347, ZNF561, ZNF620, ZNF623, ZNF624, ZNF660, ZNF716, ZNF721, ZNF738, ZNF773, ZNF8, ZNF85, ZYG11A

Study: GSE128385
